Gene set: CB-31-UO16_10uM (part 3 of 3)
Species: Homo sapiens
Database: Harmonizome dataset NIBR DRUG-seq U2OS MoA Box Gene Expression Profiles
Description: Dose=10uM, JTC-801 free base, OPRL1 gene inhibitor;OPRM1 gene inhibitor targeting OPRL1, OPRM1 (Novartis, 5311340)
Link: https://pubchem.ncbi.nlm.nih.gov/compound/5311340
Set type: drug perturbation
Association: gene-drug perturbation associations by differential expression of gene following drug perturbation
Measurement: gene expression by RNA-seq

Decreased expression, continued:
GNAZ, FUOM, SNRPG, RGPD1, ZHX3, TAX1BP3, USP21, TMEM183A, SSC4D, RBL2, KMT2A, POLG2, TMEM131L, HRCT1, TRAK1, TPRA1, HSPA1A, RPP14, STX12, SLC2A10, IL18, USP19, EIF2S3, MAGEC1, MXI1,
PEX11B, DRAP1, INPP5D, VOPP1, LETM2, XPO6, KANSL3, UBR7, SHFL, MPST, WLS, HOXC9, ATG16L1, C21orf58, BNIP1, HLA-F, LZTS1, STX10, RDH10, AP3B1, HLA-E, DBI, MMP2, PRR12, ASB1,
PXDN, SCRN1, SHKBP1, NBEAL1, FAM149B1, ZNF283, ZNF202, IPO7, AMPD2, ZNF444, CHFR, GOLGA7, SLC25A16, TRIM35, IQCC, PHACTR2, MRC2, SUSD1, ATL2, ZFP64, ZNF232, SPG7, SSTR2, CAV1, LIMD1,
PLAT, CDKN1B, CAMLG, CYB561, METRNL, POMT1, WDR27, CCDC86, KSR1, TALDO1, RWDD2B, DZIP1, AGK, CAV2, RPUSD2, HINT1, NTM, UBE2A, TP53BP2, RNF217, FCMR, KCNH3, USP28, ZNF32, MYOF,
TOM1L2, ATP1B1, EFHC1, EDN1, FZD1, MAGEH1, SMCR8, ARL2BP, ZNF850, ERGIC3, AEBP2, SQSTM1, COPS2, SFRP1, STT3B, PPP1R7, RBMXL1, SCOC, SLC16A2, DR1, GEMIN7, CDAN1, PNKD, PDE10A, KLF2,
ZNF697, SRBD1, DVL1, PRELID2, EZH1, PRKAR2B, PDIA6, ZNF426, ERI1, FNIP1, MDFI, CTIF, DISP2, SEC24D, DRC11, SMAD4, ZNF239, HMOX2, MED12, RABL2A, NME1-NME2, COPS5, RNF135, AFTPH, TIA1,
PRIM2, RGCC, HOXC13, SIRT6, UBL5, TSPO, TASOR2, BAG6, ANXA1, HNRNPU, PSMA7, TNIK, SLC38A7, CATSPERH, EEF1A1, FIBP, DRAM2, MRPS24, ASCC2, TRIM11, PDZD8, GLYAT, MRTFA, CBFA2T2, RPRD1A,
USP9X, OTULIN, ANKHD1-EIF4EBP3, MICALL1, WDR43, PNMA2, CLUH, PEX5, KLF16, BIRC7, SMARCAD1, SGMS1, MYH9, LHFPL2, TULP4, KREMEN2, MIA3, NEFL, GPATCH3, PERP, RASAL2, NANP, TDP1, ASF1A, PITX1,
ACVR2B, LUC7L3, OAT, NRBP2, PRELID3A, XYLB, BCAM, AGPS, NECTIN1, SETD2, PPP1R21, NPM1, CCSAP, IQGAP1, ZFP90, ZNF286A, FAM131A, EXOSC8, PHF19, SIRT2, PDCD6IP, OSBPL6, ZFR, ULK1, ZBTB48,
SEC23A, RALA, FBXW9, MSL3, SLC7A8, GLOD4, CTSV, KLHL29, INPP5E, ASXL1, SCYL3, TEX2, MLST8, PRADC1, PDE12, CENPI, STAG2, ARL4C, ATG3, SETDB1, DNAJC13, MRPL52, PDIA4, HCFC1R1, PELI3,
L3MBTL2, GPX7, NUBPL, SMAP2, ZNF586, GFPT1, SAFB2, ZBTB44, AVL9, ECI1, PIDD1, GLRX3, CARD9, CRAMP1, COX18, CASP9, DDIAS, FAM117A, PUM3, SRXN1, PNO1, MAD2L2, IMPA2, TXNDC5, ZKSCAN2,
NUB1, BNIP3, WDHD1, TMEM129, ZNF337, PRKRA, ITFG2, RTEL1, PDE7A, NIF3L1, CENPVL3, MAD1L1, L3MBTL1, TSEN2, PRICKLE1, ZNF500, SCFD2, EIF2B2, ZBTB22, RBMS1, RPL17-C18orf32, TIAM2, C1orf56, DCHS1, DDA1,
RNF130, CCDC157, DNTTIP2, RNF20, IFNGR1, ZHX1, RPL39L, TPBG, TNNT1, CLIP4, NOL12, MAN1C1, ACBD5, GLG1, OLFM1, TNKS2, TOPBP1, CXADR, RAMP2, PTCH1, STX4, RPF2, DHRS7B, NUP153, RGS3,
L3HYPDH, MIDN, SLC25A12, SULT1A4, SLC29A1, KIAA0586, NDC80, TM7SF2, MPHOSPH9, SIK2, MYO1B, BAG5, THAP12, PAOX, SAMHD1, ARMC8, ZSCAN5A, SFI1, FKBP5, INF2, SNRPA, PRKX, BCL2L12, WDCP, PTS,
GALT, TNFAIP2, DDX52, TMEM237, SBNO1, SEC24C, RSPO4, ARMCX3, GAS2L1, SLX4, MASTL, G2E3, TRAPPC10, GYS1, GPBP1, TRIB2, ENHO, STK11IP, NEDD4L, TAF12, RGMA, DAGLA, MGST3, TMEM91, LIN7B,
PRPS2, RBFOX3, TANK, MAN2A1, DENND4A, ZMAT3, ZNF213, C21orf91, MED22, GOLGA1, FYTTD1, PHTF2, CASP7, ATP13A3, PLPP5, VAPA, IFT140, POLR2M, METTL27, SFT2D2, UBE3C, TMEM39B, PUM2, SDHAF2, MTO1,
JUP, MPHOSPH6, PDCD2L, PSMB7, PUS7, ARID3B, CYP2R1, TCTN2, ARFGEF1, ZNF627, TMA16, MAPK6, DENND4C, CORT, KLHL7, MYRF, SELENOT, LDLRAD4, KIF26A, CD99, LSM14A, HMGCR, UBE2F, NLRP2B, ANKRD50,
GRPEL2, TMEM121, VKORC1L1, DNAJA4, TMEM192, SLC27A3, TUBA3C, ZNF579, VRK2, ZNF689, CNFN, GATAD2B, DPYSL5, TRIOBP, SLC35E1, UBE3B, SKA1, TOMM70, FOSL2, FBXW4, SLFN12, EAPP, CLINT1, DCBLD1, TMPRSS5,
STN1, POC1A, ANXA7, PDE8A, SERBP1, FRY, NDUFA13, PANX2, AP5M1, FEM1B, COX7C, ATAD5, CLASP1, TGFBI, FDX2, LPGAT1, GPX3, DRAM1, KIRREL3, DBNL, SLC35E3, FCSK, HSD17B4, HMBOX1, UBXN2B,
PDZD4, BCL7C, ARFIP1, CCDC126, ARHGAP5, ARHGEF12, CHPF2, RRAD, ALDOC, OXSR1, GNG4, PLEKHA1, ERCC6, KCTD13, NR6A1, MTPAP, CAMSAP2, CEP164, TRAF5, ZNF791, PPP1R9B, ADD1, USO1, WDR83, TBC1D9B,
CABLES2, ZNF875, MAP4K5, FDXACB1, FAM110B, SEC61A2, GDF15, DCAF15, NIPA1, TRIM45, ZSWIM8, PBX3, KIF1C, LPIN1, ZBTB35, UGP2, SMG6, U2AF1L4, SLC41A3, RBM28, RFC3, REM2, TNNC1, TRUB1, ARHGAP21,
TMEM143, SWSAP1, TMEM238, TCEAL2, TRIP11, RBM48, GON7, HEXIM2, THUMPD1, UBL4A, PLPP3, DARS2, TBKBP1, ANKRD13B, EIF3A, TICRR, CEBPZOS, GEMIN8, SYMPK, AGAP1, HDGF, NDUFS7, PCYOX1L, LTA4H, PIK3R4,
ARFGAP3, PEX13, ENOSF1, SUCLG2, CKS1B, RORA, WDR73, PHF14, DNAJC2, YDJC, MAP7D1, ZNF622, WASF1, WDR7, GMPS, NRBP1, ZSCAN25, FIZ1, TARDBP, LPCAT4, EIF3C, CNOT12, RSL24D1, RBM7, CALU,
CEP41, ATG101, ORC6, C19orf33, DCTN3, ATXN1, POLK, GLIPR1, GSPT1, VPS4A, GNGT2, SLC37A4, PCBP1, ACBD4, XPO7, NR1H3, SH3PXD2A, FUT1, ZNF45, TMEM38B, FNBP1, MKRN1, TRIM21, STARD13, BCAS3,
LATS2, GM2A, CDCA5, SUCLA2, NDUFS5, AP3S2, YBEY, SMPD1, GSKIP, FLAD1, CENPN, SPATA24, RAB3IL1, ARHGAP19, NT5C2, EPB41L1, PGAP3, MGLL, SV2A, TUSC3, ARF1, DMAC2L, RFX1, UBXN11, EYA3,
ZFAND1, SLC12A6, RPS15A, PFKFB2, SEC62, SIAH1, CEP70, SLC71A1, FAM78B, LAMB1, TYW3, PAGE2B, PRRC1, MPC2, BCL3, LSM5, PRIMPOL, MRPL24, MSRA, RASSF4, TMEM65, RPAP2, CERS6, GP6, ZNF487,
SRGAP2C, B3GNT4, RAB23, NUMB, RELB, SHPK, MAP3K20, RHPN2, VIM, USP24, MFSD11, ANTKMT, SETD7, COPS3, APOBEC3C, ZNF219, PACRGL, TBCE, COPB2, PPP1R13B, PRKCSH, MAP3K7CL, NFIL3, ANP32A, ZNF853,
TMEM147, SORD, PKP3, STOM, NOLC1, CEP192, UBE4A, LRRN2, DMAC2, ESPL1, LTAP1, KLF3, DCPS, RABAC1, AKAP1, INSIG1, CYP27B1, ST3GAL4, TCP1, CNTNAP1, TRIM65, TSLIG2, MCRIP1, MEIS1, GABRA5,
PDE6D, PSMD5, GSR, MEF2B, PCTP, PRMT2, ZDHHC18, DCTN6, LRCH4, JRK, ZNF226, LGALS3BP, SMNDC1, HPS5, ERP44, NFIX, RBM10, TRIM38, ADAT3, THRB, TOM1, NUDCD2, ADAM17, GINS1, SLC6A16,
BUB3, TM4SF1, WASF3, MYO1D, SESN1, BOP1, TAGLN2, ZFYVE1, HLA-B, PHF21A, RPUSD3, PIP5KL1, TNRC6B, TMEM38A, CYB5D2, KDELR1, CARM1, DDX41, SUMO4, TOX4, FGFR1OP2, RETREG2, E2F1, COX16, XPO4,
TRIM73, BRSK1, CTSF, MICA, SSH2, CES2, RPAP3, PRR5-ARHGAP8, NFIA, PODXL2, RPL18A, HEATR3, RPL36, GPRASP2, PIGBOS1, WSB1, ATP6V0E2, NAPSA, PPP2R5B, NPFFR2, PIGG, CAND1, TIGAR, NME2, KIF2C,
ITSN1, RNF8, LARGE1, RDX, PGM5, FAM24B, AEN, TCF19, AKAP13, RASSF2, DCHS2, NUP88, CDC42BPA, SAP30, PSD4, TP73, SCD5, ZNF155, XXYLT1, MAPKAP1, CENPH, SDC4, ANKRD37, RNASEH1, HNRNPF,
RAB4A, RING1, C12orf76, ZNF768, PDSS1, CARMIL2, SULT1A1, TMEM87B, TAF13, ORC3, VGLL2, AGFG1, SLC43A2, SUZ12, DTX1, RRAGD, EMC4, GPX8, ADRA1B, AP2A2, ARRDC2, AFAP1, RPAP1, DPCD, IFITM1,
LNP1, INVS, NEIL1, APOBEC3F, MUC3B, COG5, CUL4B, TP53RK, ADGRA3, RRP7A, SF3B6, USP54, MYL12B, NAV1, CYB5R1, ABHD6, BLVRB, PTEN, CHMP2A, TCIRG1, TAF8, GGTLC2, TLCD4, SSX2IP, USP6NL,
TDRKH, HNRNPH2, ANXA11, DPP8, MED31, TRAPPC11, CCDC28A, CACUL1, NGLY1, EIF3CL, RNF44, CKS2, UGDH, SH3D19, ZNF227, METTL1, TAF1C, ARL6IP1, AXIN2, ZNF467, SLC13A3, GNB5, ARFGEF3, FAM161B, MTA1,
HOXA11, AADAT, RGS10, VAV2, SLC40A1, SMARCA2, UQCC3, SCARB1, FLRT2, CALR, LRRC75B, BABAM2, TAF5L, PPP2R2A, ALYREF, RCHY1, PDLIM1, DNAAF2, SLC37A3, RAD23A, B3GLCT, MACO1, DCUN1D2, PRKCQ, NLRP4,
ADAT2, FOXA2, PRKD1, SYNCRIP, MEF2D, SF3B3, SAMD14, SEPTIN3, IPO8, UEVLD, GFPT2, TMEM177, CCT4, PPA2, SSRP1, ANKRD28, PNKP, PRKD2, CLN8, ZNF121, RECQL4, ZSWIM4, KIF22, UBA5, ARGLU1,
SREK1, DERA, NARS2, RMND5A, PKD1L2, MPHOSPH8, PSMC4, TMEM259, IMPDH1, PHETA2, FNTA, RASGRP2, BRMS1L, PARS2, INTS8, CEBPD, PHLPP2, DDX10, BCOR, TONSL, LASP1, TRIM32, GUCY1A2, UBL7, HIC2,
BACH2, ITPRID2, F8A1, UPK3BL1, CERS2, DDX28, RAB39B, TRPM4, SLMAP, SLC45A4, N4BP2L2, ZBED3, SNX19, ZDHHC2, NAA80, HEATR1, RBBP9, DCK, NEMP1, CCDC90B, SORBS3, MIER1, ZGLP1, COQ10B, UTRN,
ZNF646, NCAPG2, CDK12, RPL7A, SMARCAL1, KHDRBS1, UBA52, CACNA2D4, SHROOM3, DNMT3B, DEMA1, NF1, DCAF6, GALK1, MRPL42, ARTN, PID1, FNBP1L, INPP5A, RPUSD4, TBC1D9, C11orf58, BCAR1, ZNF783, FBXW8,
ERI3, APPBP2, ATP5PD, CBR4, NRXN2, TUBB2B, GPC2, MYO5A, ZNF324, ZBTB34, VPS9D1, IMPDH2, HIF1A, TMC6, MTMR4, ARRDC3, GTPBP10, GTF2E2, JPH4, FBXO21, TGIF1, NAA50, ECPAS, MLLT10, TMEM218,
NR1H2, ZNF770, GMFB, MORF4L1, SMAD1, BAZ2B, GNA12, VHL, NRBF2, ZBED8L, MLH3, TMEM134, UHRF2, CCZ1B, GCNT1, SLC68A1, MTUS1, ARMC5, MAP2K2, COQ10A, ZC2HC1A, GSN, VPS52, RAD18, TIPE1,
WDR91, TFEB, PSRC1, COQ2, GINS3, THAP3, DPF1, GADD45GIP1, ANKRD44, ERCC2, CASP3, TTI2, NGEF, CHPT1, RPH3AL, ZNF507, IFI6, PLEKHA2, ARFGAP1, AKAP8, SHISA5, ZNF35, TM9SF2, MLLT1, ATM,
FLOT2, TMSB15C, SNX3, DDAH1, SMYD3, LOC102724560, FAM107A, EMC3, TMED10, CDC42EP1, CACNB3, ICE1, KIF24, ASPM, RBSN, HSPH1, AGAP5, PHF8, SOX4, PPIL3, POLR2H, NFU1, DDX18, DNAJC24, PPOX,
XYLT2, FKBP8, SGSM2, MADD, SLC25A46, RAB11FIP1, HECW1, EIF3K, NRF1, PCED1A, EHBP1, TCF20, TLE5, PRKACB, RASSF8, PWWP2B, SLC7A2, CNPY3, BRD1, GALNT15, ATP9A, PCM1, ZMYM2, NUP210, NDEL1,
ZFAT, MLF2, MRPL43, PLK4, CHD9, TRPT1, HENMT1, GYG1, WASHC2A, CDCA7, PLS3, MIPEP, TIGD1, PDHB, DCAF13, NEK9, CCN3, STARD5, ATP5PB, SAP30BP, PLPP1, FOXO6, CSNK1G1, FMNL1, SUSD4,
AK3, MRPS10, WDFY2, BYSL, ATXN3, KIF5C, RWDD4, ZNF587, CASP6, SGSM3, ARL6IP4, CACNA1H, NOL3, MEMO1, NOTCH2NLC, GTPBP4, SLC22A23, TTC8, RTL6, MLYCD, ZNF189, PIK3R3, CAMK4, TMEM45A, RAD50,
IRGQ, ALG13, UBR5, RP9, GNPAT, GNAI3, STRADB, FAM171A2, SLC25A40, PTCD2, CSKMT, KLHL2, PALM3, GSK3A, AHI1, BLOC1S6, SOCS6, ZC3H7A, MRPL11, TRERF1, IRF9, NICN1, TMPRSS3, ZNF738, C1D,
CRKL, DNAJC19, SWI5, DNTTIP1, SCCPDH, CCDC74B, PWWP2A, RSRP1, FAM187A, APEX2, COG7, NTN1, ERMARD, SPPL2B, SMIM1, HECTD1, MAGEA2B, AKIRIN1, ARL10, SLAMF7, KLHL4, PLPP6, GSTA4, RPL5, CPT1B,
ATG14, SLC1A4, FAM177A1, CDK16, PDE4DIP, PFKFB3, TNFRSF14, RAVER2, PIK3CB, CDC40, PYROXD2, KIF15, SPAST, FGFR4, INPPL1, TMX3, RAB20, INKA1, USP37, DLL3, RPAIN, FBXO32, NT5M, IFITM2, PDCL3,
CYS1, ZNF621, ZNF174, HPS1, MAP3K2, PIGH, ZNF572, ALDH16A1, EIPR1, GALNT6, AVPI1, IKBIP, CCDC14, MFHAS1, DMXL1, AGPAT4, FN1, HSD17B10, GGNBP2, TIMP1, SEMA4F, RNGTT, FBXO46, TGFBR3L, KANTR,
C19orf47, TBC1D31, MRPS33, PRRX2, SCMH1, TLE1, MTX3, ZNF589, ABHD16A, SPCS2, SHLD2, PDCL, SRRD, ZNF347, RARG, FBF1, FAM168B, ISL2, SMIM19, EME2, TMEM40, KRABD3, WWTR1, YJEFN3, CDC7,
ULK3, ZNF146, MORN1, PTAR1, PARD6A, THADA, PLA2G4C, PYGB, RASA3, TMEM43, QTMAN, ZYG11B, HOXD9, ABR, PSMC6, CYB5R4, SEC22B, SNX7, WDR35, FBXO16, TREH, CD320, RABL2B, CD2AP, ADPGK,
TVP23C-CDRT4, MUC4, CHRNA4, FADD, FANCL, NAA30, ZNF343, LRPPRC, PAK1IP1, TTC7B, FICD, PRDM4, UNC50, CNST, UPF3B, TESK2, SYT3, FZD4, EIF1, DSTYK, LDLRAP1, LBR, ZNF76, HPCAL1, PCDHB11,
MYLK, FBXO33, PHLDB1, UVRAG, BUD13, KLHL22, PTGR1, FBXO3, ITGAV, RFNG, FAM81A, WDR11, PPP2R5D, NUP160, PLAA, SLC22A5, RWDD1, RPL30, FAM133B, BBS1, PTPRM, SCAMP1, TMEM116, MIF4GD, MFSD2A,
USP4, MRPL4, INKA2, SUV39H2, TMEM41A, BCL11B, SNRNP48, PRKAB2, ZNF608, GRAMD1B, VIPAS39, LTV1, R3HDM1, CD164, CCNY, STAC, ABHD17C, ALKBH6, ZNF503, MAMSTR, TSNAX, PPIA, WDR19, M6PR, RPIA,
OTUD4, NUSAP1, IBA57, COMMD7, CHD8, GABPA, ZNF839, ZCCHC2, SOX18, EXO1, ELP4, PCDH17, FAM43B, C2CD3, TGFA, OXA1L, PTPN4, PANK3, ZDHHC1, THG1L, RIC3, LEF1, KIFAP3, MRPS35, PLEKHA3,
CENPC, ZNF771, DCAF1, AREL1, MSH5, GLT8D1, EXOC1, SAPCD2, GNAQ, NSG1, SMYD4, PKD1, PIGL, SLC11A2, CYSTM1, TEAD1, F11R, SLC8B1, DLEC1, PDSS2, CHST2, SLC25A51, SDAD1, TMEM140, ZNF407,
NAGPA, CECR2, TRADD, SCAF8, ELF2, EHD3, STX17, SMIM15, PEX11A, INO80C, ZDHHC20, HELLS, CSAG2, PITPNM3, CDK2AP1, ALPK2, TRMT10B, COL9A2, SEPHS1, MRPS30, CTNS, EMC2, TBK1, LMO7, ADAMTSL1,
EEF1AKMT2, LAP3, CCDC57, HSPA8, ANKRD17, RAB38, GPD2, SACK1G, TAF9B, BAMBI, TLX2, SYPL2, GID4, DGKH, BTBD2, CPLANE1, DCAF12L1, JUND, FBXL5, CTDSP2, NRDE2, NUAK1, FAM110C, MAP3K12, SPRED1,
ELL, TMEM161A, RAD17, AP4E1, DDX46, ING4, HOXD11, GDNF, NPTN, MRPL45, BOLA2B, MTIF2, POLR3G, HS2ST1, MIB1, RBM15, PLCE1, NUDT6, CFAP97, DPYSL2, NME7, MFSD1, RASL10B, TOX2, TXNDC17,
SPANXA1, PAFAH2, ZNF282, TRIM62, CDH24, MTRR, CHAC2, ZNF84, LRRC8E, OVOL2, METRN, SLC35F5, ZBTB18, EEF1A2, PRKRIP1, ATG16L2, MRM1, UBA2, DMKN, CLPX, DYRK3, NPPB, GLB1L, NGDN, CCBE1,
BCAP29, GREM1, KCTD11, KAZALD1, XPO1, PRSS16, ZNF318, ERO1A, SUGT1, FGFR2, MAPRE3, ARG2, PFN2, CNKSR1, MICAL1, RNF227, GPR180, BBIP1, ERGIC1, RERG, ABCE1, MMS22L, GTF2E1, UTP6, CRNKL1,
CCDC8, CORO2A, FCHSD2, LARP1B, DDIT3, VPS37A, YEATS4, GPM6A, CHST1, FGF21, GMPPB, GTF2A1, MYO9A, NFATC2, BICDL1, FIP1L1, RNF185, NINL, CCDC17, KIAA0930, MIS12, AACS, ZNF527, C5orf22, DTWD1,
MCM6, SLC25A43, ZNF22, NFE2, FBXL2, TMEM9, ANKZF1, NXPH4, MFNG, HSPB8, FZD9, FAXC, MOSPD1, CDC42EP2, ZNF284, PPP2R5C, UTP15, TNKS, ALDH6A1, RPL36A, MAGEA12, CHCHD7, CC2D1B, ZMYND11, PSME2,
SPIN3, BCAR3, ECSIT, SLC9A3, ENOX2, SLC30A5, BLACAT1, RIPOR2, APOBEC3A_B, TSC22D2, ID4, ZNF513, C2CD2, TNFRSF21, JARID2, NPPC, SPANXA2, NUDT10, SULT1A3, ZNF354B, VXN, FAT1, CDKN2D, ZNF445, LDLR,
RPS26, DSEL, P2RX5, SEC22A, CBL, TOMM40, RBP4, ST3GAL1, RUBCN, AGTPBP1, SLC1A3, FAM131C, RIC1, ZBTB40, PUDP, ZNF577, NR2C2, ZNF160, PPM1B, H6PD, WDR89, C1GALT1, PPP2R5E, ARID1B, SIX1,
ZFYVE16, BMPR1A, PIGF, ARHGAP27, HAPLN1, REEP2, PIK3C2A, BBS2, DGKE, POGLUT3, ILKAP, IQGAP3, ZNF143, GUCD1, RPL36AL, RPEL1, KMT5C, TMEM87A, RALGPS1, ZNF561, PGM2L1, HDAC7, S1PR3, MYORG, MARK2,
LRRC49, SGMS2, CX3CL1, YES1, LIFR, TROAP, ZNF613, RSPH3, GPN3, ALS2CL, COIL, MYD88, CIPC, YOD1, CYB5R3, JAZF1, SMARCA1, FBXO22, PHIP, TRIM22, PAF1, SNX33, NFE2L2, HIPK3, ADAM11,
INHBE, LSP1, HPRT1, SLC36A4, FZD6, CASTOR2, HIBADH, MED30, TANGO6, RBP1, CCDC136, SHLD1, HOXA9, VDR, FBRS, ASGR1, ZHX1-C8orf76, PPP1R15B, CTTNBP2NL, GRK6, EVA1A, NDST2, ATF4, LSM12, ZNF28,
SUPT16H, ARL17B, PEA15, DHX38, DAAM1, EXOC2, NR2C2AP, DTNA, ZNF653, ZNF778, LAYN, PXYLP1, TET3, SHTN1, HSCB, AP1S3, PARP9, ANKRD16, RSPH9, MYPOP, C5orf15, ATPSCKMT, CA13, SPICE1, ERCC6L,
PDCD2, VPS26A, IRF1, SGK3, MIGA1, GEMIN2, ODF2L, FBXO11, SIM2, SLC16A3, PLA2G6, RAB28, PYDC1, ZFYVE19, TBC1D23, EP300, ZNF397, NLGN2, SMIM10L1, LEPROTL1, ZNF2, TBC1D10B, VPS50, BDNF, MYO18A,
ZER1, PITPNM2, PURA, LAMTOR2, GCDH, ERVMER34-1, NUP133, PPP1R10, NRTN, PPARD, SUPV3L1, EML4, FNDC10, IFI16, RPE, EXOC6B, FAM13B, MAGI3, UTP20, MRPL39, SERPINE2, RBM12B, EVI5, MYO6, TIMM8A,
PDGFRB, TPMT, GNPDA2, CARD19, ULBP2, PHLDB2, HOMER2, ANGEL1, F8A2, CCDC120, C6orf136, MGA, JAM2, FRS2, PDS5A, PLEKHJ1, ZBTB14, TTYH2, SLC25A2, SLC30A9, LPAR5, STX3, CHST11, DCAF10, ATP6V1C2,
ZNF584, ZNF667, SLC9A1, FOXO3, CEP97, PM20D2, C2orf72, TSPAN10, ZDHHC11, ZNF780A, TMEM63B, STON1, ZNF700, RILPL1, SNX29, SERAC1, ZSCAN22, TRA2A, PDCD4, PIP4P2, PALLD, PPP2CA, NPAS2, PRUNE1, CD58,
CD1D, MCL1, KLHL13, RIOK2, E2F3, NFYB, PRKAR1B, FAM234A, CAAP1, MYO7A, KATNA1, ARHGAP45, VAMP4, ZACN, COPS8, HOMER1, PLEKHG2, RRAS2, DUS3L, CSGALNACT2, SWAP70, HBEGF, PCDHB5, PPP1R13L, SETD1B,
CERT1, KALRN, ANKRD49, SARDH, GANAB, SLC38A1, SPG11, SEMA3C, TMEM62, SEC24A, NUP205, SENP2, USPL1, RPS14, PHLDB3, KIAA1958, ZSWIM1, MON2, TIGD6, TSC22D1, FKBP4, PDK3, ARIH2, NOP56, TBCA,
PECR, VPS54, CDC123, SMOC1, NES, TRIP13, ARHGAP12, SIX5, ISYNA1, ZFHX3, ACOX3, HMGB1, RNF19A, TTC21B, SH3RF2, SLC35D2, SUMF1, ZDHHC9, ARHGEF7, CENPE, EMSY, COMMD8, DPY19L3, ACAP2, ACP6,
PDGFB, ETFDH, CHI3L2, TP53I3, TLK1, HPS3, RSRC1, NPHP1, TMEM68, ASL, DUS2, ZBTB3, DSG2, SYTL4, CGN, NNT, SPX, KIF1B, YARS2, UBE2E2, LRRC27, ADCY6, DUSP8, ZCCHC9, PEPD,
IGF2BP2, ZC3H13, MED6, NEO1, RAB33B, PSMA3, ZSWIM6, S100A10, TTLL10, LMTK3, PARP16, OXR1, TPD52L1, NECAB2, SREK1IP1, DCAF16, NEUROD1, DENND11, PRMT1, IL17B, MBOAT7, TFG, ZNF436, GRK5, AKAP11,
LRRC23, PRKCH, INAVA, MTMR1, MZF1, BPHL, PRPF39, GANC, BRCC3, MRPL1, TRABD2B, CDK9, LYRM2, TMEM181, PTCD3, SAR1B, RNF187, TPK1, TMEM128, FUNDC1, RAPGEF2, FAM107B, CCDC188, RIMS2, BAG3,
NECAP1, ATP5PO, DCUN1D3, CLCN4, DBNDD1, AKR1C3, MMGT1, C1RL, TOP3A, MSH3, TTC4, TMEM176B, METAP1D, CCDC88B, NHSL2, NVL, PPP1R3E, RNF111, SNX13, CBX3, ADAMTS1, CHRNA5, NKRF, ATP9B, FOSL1,
ZNF707, ABCA13, SET, SOX13, PPIG, SNX4, NCOA6, CLN5, KLF12, NRIP3, ZNF846, TYK2, PSMD7, HERC6, ERCC6L2, SCFD1, DENND3, HNRNPR, RXYLT1, BCORL1, COX5A, PWP1, SERPINF1, RFTN1, SNX27,
ZNF414, EIF5B, ATP23, B3GNT3, MINDY1, IFT88, LNPEP, RYR1, GPATCH11, IWS1, FCHSD1, PANX1, PCBP2, PAPOLG, PIAS1, CFAP36, ECHDC3, MRPL50, NOX4, OLFM2, CCDC9, ERCC4, UTP14C, PROSER1, ZDHHC5,
ARAP1, MZT2B, CCDC186, NPHP3, SLC35B1, MOGAT3, PDS5B, GET1, LSM11, HOXB5, SPRED2, ABCB8, ARHGAP4, SPHK2, TSPYL4, ATP6V1E2, TJP1, LRRC59, FLVCR1, PPRC1, RECQL, LRRC24, WDR44, ANKRD2, ZNF639,
HACD1, ACHE, ANKHD1, C20orf96, ZNF629, ZNF644, UCN, SH3TC1, NINJ2, UPP1, MYZAP, NOL8, HOXA10, TRMO, ABCC1, MINPP1, GTF2F1, ZNF354C, ZNF761, GRK4, U2AF2, MSH2, KREMEN1, BRIX1, PRPSAP2,
NDUFB6, RBM27, NUCKS1, HSD17B7, P4HA1, TM4SF19, METTL2B, TMEM54, ADM2, PSORS1C1, ZNF568, CLOCK, EFL1, COA4, CYP24A1, SRSF5, TESC, SLCO3A1, CNNM4, HRAS, RBBP4, WHAMM, CDC42BPG, SPOCK1, PLEKHA5,
TRIM48, ZNF518A, RABIF, SRFBP1, GRN, RIOX1, SLC39A13-AS1, RNF141, TUBG2, PRKCE, RPL35, SRGAP2, FZD7, CHD1, FMNL3, SBF2, PHF3, LYPLA2, ADO, KDM2A, PSEN1, GBE1, COPB1, ZSCAN30, PRKD3,
ZNF638, EHMT1, DBF4B, ZNF696, SLITRK5, SLC35A4, TBC1D20, DNAJB14, ZNF184, SC5D, SHMT1, PLEKHG5, CARD8, POC5, BTBD19, ZNF268, FGGY, NIPAL4, UPF1, EPB41L3, LCTL, NR1D1, BOC, PCNX3, TMCC1,
PIGP, SMARCE1, PCDH7, GPR153, ZNF764, IL1RAP, THOC5, ZBTB47, F2RL2, ITPKB, TAF7, TBCK, CD83, NOTCH4, MCF2L, LDAH, TRPM7, TRIP4, FBXO34, TTC9, PPP2R1A, CASZ1, EIF4E3, IFRD1, EIF1AX,
IQANK1, DIS3, PSMD3, CXorf38, NT5C3A, ZNF800, C8orf88, ZNF398, ZNF785, AFF1, AHCTF1, TFB1M, KANSL1, MTX2, LRP6, CFAP410, PLIN3, UBR1, CPA5, LIPT2, CCDC92, PSPN, NPAT, TPM2, AMER1,
CGB7, MMD, PGM3, RC3H2, PPP1R18, HOXB7, MAPK8IP3, SLC35B4, CREB3L2, MIMS1, TTC39A, HOXD8, SPTBN2, CLBA1, CORO2B, ANXA4, KBTBD6, BACE1, AP1G1, RNFT1, EAF1, ZNF510, SHISA4, CEP350, MPV17,
RPS6, TMEM59L, DHRS12, CHML, TULP3, NEK11, SESN2, TANC1, CARD11, RPS6KA6, STX7, ACTR10, CSPG5, PPM1D, MTMR10, GAN, GLI1, CENPQ, TYW1, RASD2, ZNF595, ARHGEF16, CCDC163, FKRP, SYNGR1,
KNTC1, PTK2B, DYNC1I1, CSNK1G3, CXCL16, SRC, OTULINL, CDHR1, FAM222B, ZUP1, SRD5A3, TMEM165, KAT6B, PRPF18, LYSMD4, VWA5B2, RNF123, MIS18BP1, FERMT3, ZC3H10, LEMD1, PPP1R3F, ROM1, ZNF280D, ZNF532,
CDKN3, LRRC8C, TAF4, EDA, KRABD4, IFT80, PMS1, MYDGF, SSBP2, NGRN, VASH1, IL2RB, IL27RA, PSMG1, ACTR6, PDE1C, AKAP10, KRT6B, TRMT44, OXCT1, ATAD1, RGPD8, EEF1E1, FBXO10, STK35,
FBLL1, SEZ6L2, INTS13, CPLANE2, NMU, ZKSCAN8, SYDE1, ARMCX5-GPRASP2, NLRP5, TVP23A, MAPK8, TEX30, GPATCH1, OAS3, MTAP, GHITM, PIK3C3
